BB-19-ZK81_1uM
Homo sapiens, Harmonizome dataset NIBR DRUG-seq U2OS MoA Box Gene Expression Profiles

Dose=1uM, 2,4-Dihydro-4-(phenylmethyl)-5-(3-pyridinyl)-3H-1,2,4-triazole-3-thione, Dopamine beta-monooxygenase Inhibitors targeting DBH (Novartis, 667615)

Link: https://pubchem.ncbi.nlm.nih.gov/compound/667615
Set type: drug perturbation
Association: gene-drug perturbation associations by differential expression of gene following drug perturbation
Measurement: gene expression by RNA-seq

Increased expression (6):
- TIMM8B (translocase of inner mitochondrial membrane 8 homolog B)
- RPL28 (ribosomal protein L28)
- MYL6 (myosin light chain 6)
- MRPS21 (mitochondrial ribosomal protein S21)
- TNNT1 (troponin T1, slow skeletal type)
- CDC20 (cell division cycle 20)

Decreased expression (1):
- L2HGDH (L-2-hydroxyglutarate dehydrogenase)
